Organism: Mus musculus
Source: Enrichr library RNAseq Automatic GEO Signatures Mouse
Set type: genes differentially expressed between conditions of a GEO RNA-seq study

Up-regulated or higher (250):
4921524J17Rik, Abhd12b, Acap1, Acp5, Actr3-ps, Adarb1, Adra2b, Ahcyl, Ak7, Aldh3b2, Amotl1, Por, Arhgap36, Asb4, Atp2a1, Atp6v1c2, Atpaf1, Atxn1l, Auts2, Avp, Bbx, Bok, Brs3, Btbd3, Cab39l,
Cacna1c, Cacna1s, Cacng5, Cacul1, Calcr, Carhsp1, Cd109, Cd247, Cdc20, Cdhr3, Cdr1, Cfap126, Cfap144, Cfap221, Cftr, Chdh, Chrna10, Chrnb4, Cited2, Clic6, Clip4, Clvs1, Commd9, Creg1, Cyb5r3,
D6Ertd527e, Ddit4, Dhx32, Doc2b, Dsp, Ecel1, Ecrg4, Edaradd, Lbp, Eomes, Ets2, F11r, Fam110b, Fam117b, Fam90a1b, Fezf1, Fhad1, Foxn2, Frem3, Gabre, Gal, Gbe1, Gbx2, Gm11992, Gm12124,
Gm13408, Gm13508, Gm13736, Gm15732, Gm16409, Gm18529, Gm21663, Gm21972, Gm28539, Gm43664, Gm5270, Gm5641, Gm5643, Gm5869, Gm6136, Gm6548, Gm9436, Gng14, Gpc1, Gpr151, Gpr50, Gpx3, Grm1, Gtf2a1l, H1f2,
H2-M3, H2ac6, Hcrt, Hnrnpf, Id4, Ifitm3, Ighv2-6-8, Igkv10-96, Igsf5, Il11ra2, Ildr2, Ino80c, Ippk, Irag1, Isl1, Itgb1bp1, Kcnd2, Kitl, L1td1, Lgals3bp, Loxhd1, Lrrn2, Lypd6, Map3k15, Gck,
Mb21d2, Mc3r, Med26, Mef2a, Mxra8, Nck1, Nfam1, Nfkbia, Ngfr, Nhsl2, Nipsnap2, Nkx2-1, Nr5a1, Nt5e, Ntrk1, Ogfr, Ogfrl1, Olfm3, Orai2, Ormdl3, Otp, Otud6b, Oxt, Parpbp, Pcdhga8,
Pdp1, Peg10, Peli2, Phactr2, Plekhg1, Pmch, Pomc, Ppp1r2, Ppp1r3a, Prkcd, Prkch, Prlhr, Prlr, Prox1, Prrg4, Psd4, Ptpn4, Pygl, Rab43, Ramp3, Rasd1, Rasl11a, Rc3h1, Rflnb, Rhob,
Ripk4, Rnf34, Rora, RP23-325D10.3, RP23-419K14.11, RP24-267I21.3, Rpl10, Rpl10l, Rpl14, Rpl7a-ps12, Rps27, Rps27rt, Rps6ka5, Rragc, Rspo4, S100a4, Scn11a, Scn5a, Sema5a, Serpinb1b, Sertm2, Sgk1, Shisal1, Sik1, Sim1,
Slc18a3, Slc1a3, Slc5a7, Slitrk6, Smad4, Snrnp40, Snx31, Socs6, Spry3, Ssr3, Stat3, Stc1, Stk32a, Sumo3, Synpo2, Synpr, Syt9, Sytl4, Tac2, Tafa4, Tatdn2, Tbc1d16, Terf2ip, Tiam1, Timm29,
Tiparp, Tm4sf1, Tmem164, Tmem275, Tmem41a, Tox3, Trh, Trp73, Tshr, Tyrp1, Ube2g2, Ubxn7, Umodl1, Unc45b, Vangl1, Vav3, Wnt9b, Wwtr1, Xiap, Xkr4, Zbtb7c, Zc3h12c, Zfp189, Zfp804a, Zic1

Down-regulated or lower (250):
Adam8, Dcp1b, Acsbg2, Ccdc24, Zfp711, Gm28551, Zfr2, Pls1, Cpsf4l, Xaf1, Hps4, Pin4, Plgrkt, Tasor, Slc2a4rg-ps, Pyroxd1, Chrne, Gm4787, Ccdc171, Josd2, Cacna1f, BC030499, Ciita, Gnat1, Slc25a35,
Hsf1, Gm14137, Agmat, Cd209c, Hltf, Hnrnph1, Muc3a, Fam193b, Pstk, Ap5z1, Nemp2, Exoc3l2, Spata22, 2610005L07Rik, Serac1, Il1b, Sned1, Slc25a19, Ankrd24, Hps1, Tmem25, Tmem150b, Mmaa, Fbln2, Gm8850,
Rcvrn, Adamts20, Ccdc159, Ankzf1, Phldb1, Bcan, Gm7838, Fyco1, Slc22a13b, Ndnf, Adamtsl4, Fubp1, Btg3, Cbln2, Rgs11, Gm3298, Vegfd, Ntn5, Espn, Vwa5b2, Trim7, RP23-253I14.4, Adrb3, Il15ra, Unc13b,
IL1F9, Naaladl1, Ptprk, Gpt, Spred3, Gm7638, Ctnnal1, Ganc, Stac3, Lama3, Plxnb3, Matn4, Pcdhb2, Tra2a, Pde4a, GM10040, Pusl1, Cfhr1, Ptprd, Slc9b2, H2-Q10, Igdcc4, Amhr2, Gpc2, Vars2,
Lrrc45, Cfap69, Col15a1, Ap3b2, Myh6, Gm12424, Wnt8a, Dalrd3, Ggcx, Piga, Fut2b, Mapk11, Myo1a, Fn3k, Rnasel, Tmem44, Gm20449, Grip2, Trpv6, Pygm, H2-M5, Cks1brt, RP24-77E13.10, Dmrt2, Cad,
Gm14914, Agrn, Semp2l1, Gm11346, Adamts13, Pcsk5, Acp7, Bglap3, Tbce, Dlec1, Col11a1, Klhl17, Fah, Atad3a, Sox12, Mndal, Ttc14, Mroh7, Zmym1, L3mbtl1, Gsta2, Tjap1, Gm5862, Ly6g6e, Sbk3,
Nxph3, Slirp, Gm43058, Ccdc163, Sox17, Arhgef19, Wsb1, Crocc, Rxfp1, Fbn2, Rexo4, Aldob, Ddhd1, Dnhd1, Recql5, Gm17906, Tpp1, Plxna3, Gm11870, Gm6569, Arhgap4, Col11a2, Catspere2, Grhl2, Serpini1,
Rai14, Six5, Czib, Gm29394, Dtx4, Epha10, Pwwp3a, Acss2, Izumo4, Septin9, Xndc1, Tmprss5, Podn, Gm43720, Gm10297, AC168977.1, Pigz, Csmd2, Acrbp, Masp2, Slc2a6, Dock5, Gjc3, Aasdh, Col26a1,
Zfp950, Rabep2, Zfp872, Dzip1, Gm15304, Plekhh1, Lekr1, Vmn2r84, Ttll2, Myo19, Brd9, Zgpat, Kif21b, Cntrob, Scml2, Snx32, Cntd1, RP24-274F20.4, Teddm1b, Mmp11, Pif1, Csf2ra, Rspo2, Tmc6, Col20a1,
Gm9930, Col6a2, A230052G05Rik, Gm42957, Glt8d1, Inha, Cd248, Fndc8, Tspan17, Ttc8, Ntpcr, Nek1, Dock6, Hsf4, Cdc6, Gm6756, Insl5, Zfp932, Pcdhb3, Gls2, Elmod2, Capn6, Sfi1, Gm8050, Rasgrp4

Gene set: Xenograft Brains Chimeric Car-T GSE121591 1
Study: GSE121591
